Organism: Homo sapiens
Source: Harmonizome dataset LINCS L1000 CMAP Signatures of Differentially Expressed Genes for Small Molecules
Set type: small molecule perturbation
Association: gene-small molecule associations by differential expression of gene following small molecule perturbation
Measurement: gene expression by L1000 assay

Increased expression (81):
VEGFA, FXYD5, JUN, FHL1, FOSL1, CLEC5A, CAPN2, SHB, DPYSL3, PHLDA2, TMEM158, SPARC, GLIPR1, TIMP1, IFI16, WT1, TPM2, A2M, CCND2, ALOX5, PLN, SH2B3, P3H2, ANXA1, PIEZO1,
STEAP1, IPO13, ST6GAL1, TRIM2, PRUNE2, MT1X, GABBR2, AREG, RCBTB2, ITGB5, ITGA5, PPARG, RGCC, EPAS1, IGHM, RND3, CRYBG1, EREG, PDLIM3, RNF128, MICAL2, DIPK1A, HPCAL1, NPTX2, IER3,
TRIB2, ARG2, NEB, CD44, TRHDE, PHLDA1, NTS, MAFF, CSRP1, LDHB, CDC42EP3, 1060P11.3, LMO3, LPAR6, SPRR3, RAI14, ALB, HOPX, SERPINE2, FN1, PEA15, NT5E, SERPINB2, JAG1, TUBB2A,
CCN1, CAV1, DUSP4, NIBAN1, GADD45A, ADORA2B

Decreased expression (82):
RBBP4, B3GNT1, GSTM3, MBP, DCPH1, KRT19, AGR2, CDK4, HSPA1A, IFIT1, TFF3, BEX3, TPBG, AKR1C3, AKR7A2, EIF5A, CIRBP, UCP2, NEAT1, SET, CDC42, DNAJC12, CDK1, TMBIM6, G3BP1,
EED, SLIT2, MINDY1, DDX17, ARMCX3, YWHAE, TNFRSF10B, HLTF, UBE2C, SPDEF, PECR, IRX5, XBP1, SLC27A2, UBL3, DLD, CXCL12, TOP2A, MUC1, RPS27L, CLU, SOX4, ZWINT, ESR1, PRKCD,
NFKBIA, GATA3, PTGES, MARCKS, GCH1, MAFB, SEPHS2, MTHFD2, TPD52L1, SLC39A6, TMED10, HOXC6, QDPR, MRPS30, UGCG, IFI6, TYMS, UBR7, NAT1, NRCAM, MARCKSL1, EBP, BST2, RETREG1, GMFB,
STC2, NET1, CYFIP2, CDCA4, CA12, PPIC, LAPTM4B

Gene list: BRD-K77987382_Mebendazole_MCF7_24.0_h_10.0_um
